Experiment: FOSL1 KO MOUSE GSE43695 CREEDSID GENE 2299 DOWN
Species: Mus musculus (genes given as human orthologs)
Database: ChEA3 benchmark signatures
Content: genes that go down after a single transcription factor is knocked out, knocked down or overexpressed (GEO study)

Genes (95):
ALOX12, ASAH1, PRMT8, TREM1, AZGP1, GPNMB, FABP7, HDAC9, ZBTB16, GLP1R, TCF21, A2M, NXPE4, KRTAP5-3, MAP3K6, AGR3, GP9, MYO15B, MIR150, CD300LD, CRNDE, CLEC4E, PTTG1, KRTAP5-4, VWF,
RPL22, SLC6A2, VEGFC, SNORA73B, HTR2A, S100A8, MIR301B, APOC2, RBP1, FAS, TRAV12-2, ADAMDEC1, PPBP, MYRIP, MEOX2, B3GNT3, DRC12, IL1R2, TREML4, LPAR2, COL4A6, RPL26, FMO3, SOX11, CD300LG,
CHST4, ITGA9, CNTN1, LCN8, TCEA3, TAAR3P, S100A9, GRIA1, APOC4, PPP1R3E, PLAT, IL36G, SMPDL3B, TBATA, ADGRE4P, RPL10L, GPC2, GMCL2, INHBB, GDPD2, PLCXD3, KRTAP10-4, RAB6B, ANG, NPTX1,
KRTAP20-2, NXPE2, CD244, SCTR, RSPO3, CNGA2, ADAM12, SERPINB10, ASPRV1, FOS, CCBE1, SPAG11B, TMEFF2, UNC5A, TUBB1, SNORD118, GZMK, FN1, CD300E, CYP26B1
